Paxilline
Homo sapiens, Enrichr library LINCS L1000 Chem Pert Consensus Sigs

Set type: genes differentially expressed after treatment with a drug or compound
Resource: https://maayanlab.cloud/sigcom-lincs/#/Download

Up-regulated or higher (241):
ABAT, ABCC3, ACACA, ACP2, ADAMDEC1, ADO, AGR2, AGT, AIM2, AKAP11, ALDH1A1, ALDH2, AMDHD2, ANKRD12, AP3D1, APOD, AQP1, ARF3, ARFIP2, ARNT2, ARPP19, ASNS, ASPM, ASS1, BCAM,
BCL2L2, BST2, BTBD3, C1QA, C1QB, C1RL, CA12, CA2, CADM1, CALCOCO2, CAMK2N1, CANT1, CASD1, CASP10, CBS, CCL8, CCR5, CD163, CDK18, CENPE, CES2, CHEK1, CHI3L1, CLCA1, CLCN3,
CLIC4, CNN3, COL4A5, COXFA4L2, CPD, CSF1, CSF2RB, CST7, CTNND1, CX3CL1, CXCL11, CXCL12, CXCL9, DAAM2, DEPP1, DICER1, DNAJA3, DNAJC12, DOCK4, DPP8, DST, EFHD1, EIF2AK1, EIF2S3, EIF5B,
ELP1, ENPP2, EPHA3, ETNK1, F5, FEZ1, FGFR3, FOXG1, FUCA1, FXYD2, GALNT1, GALNT2, GATA3, GCDH, GCG, GNA11, GNLY, GPER1, GPR171, GZMA, GZMB, GZMK, HOXA10, HOXC10, HUWE1,
IFNAR1, IGFBP1, IGLL1, IL2RB, IL32, INPP4A, INSIG1, INSIG2, IQGAP2, ITK, KDM6A, KIF1B, KIF23, L1CAM, LAMC1, LDLR, LOX, LPIN1, LRIG1, LRP5, LRPPRC, LUM, MAPKAPK5, MAVS, MCOLN1,
MEX3D, MFAP5, MICAL2, MID1IP1, MKNK1, MORC2, MRTFB, MYO1D, MYRF, NDC80, NES, NFE2L1, NIT1, NKG7, NVL, OLFML2B, OS9, PACSIN2, PANK2, PCK1, PCK2, PCSK1, PEG10, PFN2, PGGHG,
PIK3C2A, PIP4K2B, PLA2G4A, PLCB1, PLEKHF1, PLEKHM1, PLTP, PMM2, POLD4, PPFIBP2, PPL, PPP1R3C, PRF1, PRKCH, PRSS21, PUDP, PXDN, QTRT1, RAB11FIP3, RAB40B, RCAN2, RELB, RGL1, RHOB, RIMS3,
RNASE1, ROGDI, RRS1, RXRA, SCD, SEC14L1, SEL1L, SELENOP, SERPINA6, SERPING1, SH2D2A, SHB, SHMT2, SI, SIDT2, SLC1A5, SLC27A2, SLC2A5, SLC39A14, SLC6A8, SLC7A1, SLCO2B1, SMAD7, SMC1A, SMG7,
SMURF1, SNX7, SOCS1, SOD2, SOX9, SPATA20, SPEN, SPOCK2, SPRED2, SREBF1, STAB1, STC2, STK39, SUB1, SYNGR3, TAF15, TCFL5, TDO2, TGFBR3, TIAM1, TIMM9, TM4SF4, TMEM176A, TMEM176B, TNFSF10,
TNS1, TNS3, TRIB3, TSC2, TSC22D3, TXNDC9, UNC119B, USP9X, VCAM1, VPS13B, VPS72, VSIG4, WASHC4, WIPI1, YIF1A, ZNF395

Down-regulated or lower (241):
SLC26A2, CD36, KIF5B, PRKAR2B, ZW10, GPR183, PIP, RNASE6, FOXF1, NEBL, PMEL, CRABP2, GPRC5A, CD99, UGT2B28, ZMAT3, SFTPC, SCD5, CYBA, CDH2, SFPQ, LRRC37A3, DIP2A, HSPE1, SCAND1,
ZNF264, PPID, KIAA0319L, BCL11A, SNRPD1, ZNF652, GLIPR1, MPPED2, BCL2A1, CLEC11A, HACD2, BASP1, BCAS2, GSTP1, CDH3, TSPAN12, S100P, CFAP20, ARPC1B, S100A10, RPL26L1, MANSC1, TMC5, ZBTB20, TSPO,
ELF1, BAG3, KLF10, NR4A2, CRK, THBS4, BRD2, PLS1, FNBP1L, CST1, ZFPM2, PRR11, ZNF185, TMEM47, CYCS, UCP2, GNAI1, ACTC1, ENC1, CLDN3, FOSB, LXN, EIF1AY, BTG1, REL,
PDLIM3, TCF7, JPT1, PNISR, TYR, BPHL, KDM5D, HIP1, OPHN1, DUSP6, MCUB, DPEP1, KLK7, TEX10, S100A2, ZNF611, NPIPB3, FSTL1, DDX3Y, STK10, CEACAM5, TSC22D2, PELI1, TTN, ZBTB38,
ANXA1, HS3ST1, RPS4Y1, CHODL, IL7R, CAV2, IGF1, HOPX, HAL, PTGS2, MMP7, RGS10, PBX3, MARCKSL1, RGS2, ZNF331, HSPA8, TMEM255A, TMEM45A, OXTR, PNP, EPHB2, PLCB4, PTEN, ASRGL1,
CYP4B1, DERA, USP13, TUBB2A, ABHD5, ZC2HC1A, HSPH1, RAI2, ALCAM, GPX1, LONP2, CD200, CXCL8, ING3, EMP3, GDF15, SRSF7, CYP39A1, C7, ZNF721, SLC16A4, CCND3, HSPA1A, SOX17, SLC15A2,
FLRT3, MITF, BTG3, KRT23, TCTN2, CHL1, LMO2, TENT5A, RHOBTB3, LRP4, ABHD2, PDIA3, PEG3, ANXA3, CDH1, TFPI2, ZDHHC6, POGLUT2, ZNF430, TMEM87A, RSRP1, MATN2, REEP1, SAT1, ID4,
DCK, ALPK1, CCNA1, ABHD11, SORD, ZNF586, ZNF44, HAUS2, CITED2, RAB11FIP1, CMTM6, PRKCQ, LAMP5, RGS1, FABP5, KLF6, TINAGL1, MEIS1, CHEK2, CCNI, UBE2S, CLIC1, COL4A3, SCGB2A1, DNAJA1,
ATG3, ATP1B3, RALGPS2, USP9Y, GREM1, ID1, CDS1, IER5, DACH1, TMEM123, ATP8B1, CDHR1, MYLIP, SLC2A3, CREB1, ZNF160, NSG1, NR1D2, ADAT1, TYRP1, PROM1, TMEM260, DUSP1, RBP1, DCT,
TFPI, SEMA6A, GALNS, CXCL3, QPCT, VAT1, TENT5C, EXPH5, HERC5, PKIA, XRCC2, SERPINE2, EIF5A, SHQ1, PCP4, STIMATE
